Set: Multiforme Consistent Hes3 Interference GSE120647 2
Species: Homo sapiens
Database: Enrichr library RNAseq Automatic GEO Signatures Human
Study: GSE120647
Set type: genes differentially expressed between conditions of a GEO RNA-seq study

Up-regulated or higher (250):
A4GALT, AC110615.1, AC254944.1, ADM, ADM2, AKAP12, AKR1C7P, AL513122.2, ALDH1L2, AMZ1, ANGPTL6, ANKRD11, ANKRD22, AP000275.65, AP2A2, AP5Z1, APOL6, ARG2, ASNS, ATF3, ATF4, ATF5, B4GALT1, BBC3, BEST1,
BEST3, BMS1P10, C17orf107, C5AR1, CARS1, CASP7, CBS, CCDC184, CCN3, CDK2AP2, CEBPG, CFAP410, CHAC1, CHST14, CICP3, CNOT12, CRABP2, CREB3L2, CTH, CTRB2, CXCR5, DDIT3, DDX11L9, DEDD2, DENND5A,
DMRTA2, DNAH10, DNAH17, DNHD1, DRD2, DRD5, DRD5P1, DRD5P2, DSC2, ECE1, EIF1, EMC6, ENTPD4, EPB41, EPHB2, ESRP1, EXOC3L1, FAM167A, FAM219A, FAM27B, FBXW10B, FGF21, FHL3, FILIP1L, FLCN,
FMC1, FOXP4, FUT1, G3BP2, GANAB, GARS1, GATD3, GCC1, GDAP1L1, GDF15, GFPT1, GOLGA2, GOLGA6L3P, GPR62, GPT2, GRB10, GTPBP2, H2BC11, H4C15, HABP4, HCG27, HERPUD1, HID1, HMX3, HSD17B1,
HSPA5, IFRD1, IL20RB, INHBE, INPP5A, ISG20, ITGA3, JDP2, KCNJ4, KCNJ5, KDM2A, KDM6B, KLHDC10, KLHDC7B, LAMP3, LARP6, LCNL1, LONP1, LPAR4, MAFG, MAFK, MANF, MAP1B, MAPK6, MAPK8IP1,
MARS1, MC1R, MESD, MICAL2, MIOX, MKNK2, MOV10L1, MTHFD2, MTND5P28, MTSS2, NCKAP5L, NDRG1, NFE2L1, NHSL1, NIBAN1, NNMT, NOLC1, NPHP3-ACAD11, NUDCD3, NUPR1, OLAH, OPRD1, OSBP2, P2RY11, P4HB,
PARVG, PAX8, PCBP4, PCK2, PCNX3, PDIA2, PDXK, PECAM1, PELO, PGPEP1, PITPNM1, PLEKHH3, PLEKHM1, POFUT2, PPAN-P2RY11, PPP1R15A, PRMT6, PTPRH, PYY, RAB11FIP4, RAET1E, RBP1, RCOR2, RGS16, RNF223,
RP11-196G11.1, RP11-468E2.4, RP11-631M6.2, RP11-927P21.5, RP11-974F13.5, RRBP1, SARS1, SDF2L1, SEC13, SEL1L3, SESN2, SETD7, SGCG, SHB, SIGLEC15, SLC1A4, SLC1A5, SLC22A20P, SLC33A1, SLC38A1, SLC3A2, SLC6A9, SLC7A1, SLC7A11, SLC7A5,
SPEM2, SPINDOC, SPNS3, SPX, STC2, STK32A, STK40, STX12, SULT1A3, SV2B, SYNE3, SYNGR3, TATDN2P3, TEX14, TM6SF1, TMED9, TMEM39A, TMEM63C, TNS4, TPM4, TRAPPC5, TRIB3, TRIM16, TRIM16L, TSC22D3,
TUFT1, UAP1L1, UBE2O, ULBP1, ULK1, UNC5B, USP42, VLDLR, VOPP1, WARS1, WBP4, WDR45, WI2-1896O14.1, XBP1, YARS1, ZBTB7B, ZDHHC18, ZFHX3, ZNF160, ZNF229, ZNF616, ZNF622, ZP1, ZSCAN29, ZW10

Down-regulated or lower (250):
ABHD17C ABTB1 ACADSB AGPAT5 AKAP7 AKT3 AMD1 AMMECR1 ARHGAP11A ARHGAP12 ATP1B1 BCAP29 BEND3 BEX3 BIVM BMAL2 BMP2K BRIP1 BTBD1 BTG3 C18orf54 C2CD5 C2orf69 C3orf80 C5orf24
C5orf63 CBX5 CCL2 CCND1 CD2AP CD46 CDH6 CEP97 CERK CGNL1 CHAC2 CHM CHRDL1 CILK1 CLOCK COMMD2 COQ3 CORO1C CPOX CSPG5 CTC-512J12.6 CTD-2287O16.1 DCAF17 DCUN1D1 DENND5B
DHFR DICER1 DLX1 DPH6 DPY19L1 DTWD1 EDNRB EID1 FABP7 FAM171B FBXW2 FCGR2A FEZ2 FGD4 FKTN FRZB FZD3 GCSH GCSHP5 GMNN GNG12 GNG2 GPR158 GPRASP3 GULP1
GUSBP9 GXYLT1 HAUS6 HIBCH HIGD1A HMGN3 HOMER1 HOOK3 ICE2 ID3 IFIT3 IFNAR2 IL1RAP INIP IQGAP2 ISLR ITGAV ITPRID2 JAZF1 JUP KATNBL1 KCNA2 KCTD10 KDR KLHL15
KLHL41 LDAH LEPROTL1 LGR4 LHFPL6 LIFR LIN28B LIPA LITAF LPCAT2 LRRC58 LRRC8B LRRN3 LSM3 LYPLA1 MALT1 MAN2A1 MANEA MBLAC2 MBNL3 MCM9 MFSD1 MINDY2 MLF1 MMD
MMP16 MPHOSPH9 MRE11 MYCBP MZT1 NAA50 NAB1 NACC1 NADK2 NEK7 NFYB NHS NIPA1 NLGN1 NOC3L NOTCH2 NOTCH2NLA NPR1 NUDT12 NUDT21 NUDT4 NUP35 NXT2 OAS1 PANK3
PCMTD2 PHAX PHLPP2 PLEKHH2 PMS1 POLE3 POLQ PPP1CB PPP4R2 PRRX1 PTN PTPN1 QKI RAD23A RAD51AP1 RAMAC RELL1 RGS17 RHOJ RIF1 RNF217 RP11-34P1.2 RP11-751K21.1 RPL41P2 RPL9P7
RRM1 RRM2B RSRC1 S100B SACM1L SCD5 SCML1 SCML2 SESTD1 SH3BGRL SKA2 SKA3 SKIL SLC10A4 SLC19A3 SLC1A3 SLC35F1 SLC4A4 SLC9A6 SMARCD1 SNAP23 SNRNP27 SNTB1 SNTB2 SOCS5
SPARCL1 SPAST SPIN4 SPRY2 SSB STK17A STK26 STK38L STXBP5L SULT1A4 SYPL1 TAOK1 TFAM TGOLN2 TIA1 TLCD1 TMA16 TMEM170B TMEM245 TMT1A TMTC1 TNFRSF19 TOP3BP1 TRIL TRUB1
TSLIG3B TXNDC16 UBA3 UBE2D1 UBE2Q2 UGP2 UNC5C UTP15 VASH2 VIT VPS36 VPS50 WDCP WDR76 ZBTB41 ZEB1 ZIC1 ZMAT3 ZNF260 ZNF322 ZNF354C ZNF398 ZNF569 ZNF614 ZNRF2
